Organism: Homo sapiens
Source: Enrichr library LINCS L1000 Chem Pert
Set type: genes differentially expressed after treatment with a drug or compound
Resource: https://clue.io/

Up-regulated or higher (49):
AAK1 ABCC6 ABI2 ADA ALDH18A1 AURKA BRCA2 BYSL CACNA1G CAMSAP1 CD28 CD86 CHRNA4 CIB2 CLTA CNDP2 CNPY3 CRELD2 CYP3A43 DBT DECR2 DEXI DNTTIP2 DOK4 DUSP7
EIF4B FAM162A FOXO3 GET1 GINS3 GLO1 GREB1 HDGFL3 HIF1A ILF3 ITPR2 MAPRE3 NR2E3 PPP2R5A PRPF4 RRP1B SLC25A46 ST6GALNAC2 SYK SYNE2 TRAK2 ZKSCAN5 ZNF821 ZSCAN32

Down-regulated or lower (40):
RFC2, DNAJC22, DNAJC6, GOLGA1, CD3E, ALDOA, ASAP3, DOCK6, GATA3, CACNA1I, KLHL20, ALG6, DPT, P2RY2, CHRNG, IGHM, ACAA2, CEBPD, ATP6V0E1, NPRL3, DCAF6, CDC14A, ATP5MG, AK2, CTSE,
EEF1D, CLEC1B, AAGAB, DTX2, NAV2, FKBP1A, CLDN14, CXCL2, TRMT5, HUS1, RBCK1, COLGALT2, SLC25A13, CHEK1, IL13RA1

Set: CPC018 HEPG2 6H-gabexate mesylate-10.0
